Silenced gene: RRS1
Species: Homo sapiens
Database: CM4AI KOLF21J CRISPRi Gene Perturbation Atlas, Harmonizome

Up-regulated genes (273):
FKBP1C, SPOCK3, TNFRSF6B, PCP4L1, AOC3, SMIM19, TMEM184A, TMSB15A, NCBP3, ACAD8, FPR1, MINAR2, SLC22A11, TIMM9, GABRA1, GJB1, ERVV-1, USP44, NBPF1, SLC39A4, EIF2S3B, CYP2C19, RASD1, S100B, PTH2,
OR7C1, PABPC1L2B, GABRA2, KCNJ12, DNAH8, IFI16, SIGLEC15, SLC2A7, TAS2R13, CHADL, CREG2, PCDHGA2, VWF, STING1, TSHZ1, LCN15, FUT3, DRP2, PAQR9, EPOP, MUSK, UNC13D, CPLANE2, ASPA, SLC27A5,
KLK14, MICAL2, ADAMTS5, DNASE2, TGFB3, PTPN7, PSTPIP1, EMC6, CCNA1, CCN5, HERPUD1, NPIPB9, CDNF, TOB1, PLN, IER5L, SIAH3, SMIM32, IRX5, MEX3C, TRAPPC6B, C9orf72, KRT222, GDA, BDKRB2,
TMEM176B, PVALEF, LVRN, HPR, ABCC9, FGD3, TSPAN8, CIMIP4, KLK5, NAT2, GDPD3, AMIGO1, DPEP1, SULT6B1, HLX, FABP5, LRRC24, TLDC2, SPDEF, KLHDC1, ANXA9, NUDT4B, LGR5, ZCCHC18, TMEM215,
GLIPR1, GLYAT, TSPAN32, PLCXD3, TMEM109, POLG, HIPK4, DCST1, FAM186B, PLA2G7, ELMOD3, RTBDN, LMNTD2, ALLC, FCRL5, CCNB3, CCDC121, FAM167A, EPS15L1, EVI2A, KCNJ8, PHYHIPL, AGXT2, CCL17, HMGCS2,
RGL4, DLX4, AKNAD1, LRRC51, CALCA, HRCT1, BSND, NAT16, CEL, SMIM10, CLEC4G, PCDHGA5, EIF1B, CCR6, NKAIN1, WFDC9, EMC9, FAM43B, GMNC, TTYH2, PLGLB2, RESP18, KIF20B, MBNL3, EDN2,
SLC14A1, TULP2, UBALD1, ZNF717, ZNF70, SLC9A3, CLDN22, NLRP1, PCSK1, ATP8B4, COL19A1, SLC38A5, TRPC5, PALM, MAGEE1, TTLL2, TEX29, SLC30A10, GABBR2, CDHR4, CCDC17, EZHIP, KRT23, GDPD4, KCNIP3,
ADAM11, CCDC175, CACNA1S, LRTM3, VIT, SLC12A5, SELPLG, SLC6A11, ENTPD3, BTN3A3, CD79B, AK5, DDX19B, ADCK1, WDR88, DAW1, ALOX12B, GPBAR1, ETV3L, LYL1, MMP26, CNTFR, SMPDL3A, CLDN14, CCDC78,
CSF1R, OR52A5, FGF3, SEC14L6, LDHAL6B, TBX20, MATR3, PCDHGA9, ISL2, ROPN1L, MSANTD4, MISP, MFSD6L, TPRKB, STYXL2, CBLL1, DUS1L, CORO1A, B3GNT9, CD19, IBSP, LAMP3, CYP3A43, CHD5, ARMC6,
SERF1A, OPTN, ALDH3B1, UCP3, FCGR2A, PRODH, LGALS4, LBHD1, PRR4, MT1A, RBP4, GC, PCDHA7, TRADD, HNRNPA2B1, MON2, STOML1, AMPD2, GPRASP3, TMEM176A, SLC10A6, EFCAB9, PECAM1, USP33, HCRTR2,
OR2B6, LST1, MAP1A, GLOD5, LOC122526780, HTR3E, GLB1L, SLC6A4, NRAS, PARS2, WNT2, FTCD, ZNF575, DRC10, BRDT, PCDHGA11, RAD9B, REP15, ZNF273, ERAP2, PSG1, GAD1, GJD2
